# CYCLOSPORINE

Organism: Homo sapiens
Source: PTMsigDB
Category: sites that change under a drug in P100 assays

Proteins with sites that go up (137):
- SF3B2 (splicing factor 3b subunit 2): S309 up
- ANAPC1 (anaphase promoting complex subunit 1): S688 up
- PWP1 (PWP1 homolog, endonuclein): S50 up
- HCFC1 (host cell factor C1): S1507 up
- SMARCA5 (SNF2 related chromatin remodeling ATPase 5): S116 up
- TP53BP1 (tumor protein p53 binding protein 1): S1094 up
- EIF4ENIF1 (eukaryotic translation initiation factor 4E nuclear import factor 1): S138 up
- CARMIL2 (capping protein regulator and myosin 1 linker 2): S1381 up
- BUB1B (BUB1 mitotic checkpoint serine/threonine kinase B): S543 up
- TDRP (testis development related protein): S173 up
- SELENON (selenoprotein N): S13 up
- HSPB1 (heat shock protein family B (small) member 1): S82 up
- PATJ (PATJ crumbs cell polarity complex component): T335 up
- WRNIP1 (WRN helicase interacting protein 1): S65 up
- RSL1D1 (ribosomal L1 domain containing 1): S361 up
- DCP1A (decapping mRNA 1A): S353 up
- TBC1D9B (TBC1 domain family member 9B): S463 up
- BAZ1B (bromodomain adjacent to zinc finger domain 1B): S361 up
- MAP1S (microtubule associated protein 1S): S657 up
- ERRFI1 (ERBB receptor feedback inhibitor 1): S369 up
- GIPC1 (GIPC PDZ domain containing family member 1): S232 up
- MTA1 (metastasis associated 1): T564 up
- CCNE2 (cyclin E2): S21 up
- CAP1 (cyclase associated actin cytoskeleton regulatory protein 1): S308 up
- MAP7D1 (MAP7 domain containing 1): S399 up; S446 up
- HMGA1 (high mobility group AT-hook 1): S44 up
- LMNB1 (lamin B1): S23 up
- DYNC1I2 (dynein cytoplasmic 1 intermediate chain 2): S81 up
- HUWE1 (HECT, UBA and WWE domain containing E3 ubiquitin protein ligase 1): S1084 up
- VGF (VGF nerve growth factor inducible): S420 up
- PGM2 (phosphoglucomutase 2): S165 up
- TRIM33 (tripartite motif containing 33): S862 up
- ABLIM3 (actin binding LIM protein family member 3): S394 up
- TLE1 (TLE family member 1, transcriptional corepressor): S286 up
- IGF2R (insulin like growth factor 2 receptor): S2409 up
- GTPBP4 (GTP binding protein 4): S558 up
- CDK17 (cyclin dependent kinase 17): S180 up
- DSTN (destrin, actin depolymerizing factor): S3 up
- ABCC1 (ATP binding cassette subfamily C member 1 (ABCC1 blood group)): S930 up
- NAP1L1 (nucleosome assembly protein 1 like 1): S69 up
- CLIP1 (CAP-Gly domain containing linker protein 1): S204 up
- RPS8 (ribosomal protein S8): T130 up
- RPS18 (ribosomal protein S18): S2 up
- PPHLN1 (periphilin 1): S92 up
- CKAP4 (cytoskeleton associated protein 4): S17 up
- RBM26 (RNA binding motif protein 26): S127 up
- RBM27 (RNA binding motif protein 27): S120 up
- ZYX (zyxin): S267 up
- UBAP2L (ubiquitin associated protein 2 like): S609 up
- NSD3 (nuclear receptor binding SET domain protein 3): S585 up
- RICTOR (RPTOR independent companion of MTOR complex 2): S21 up
- SLC9A1 (solute carrier family 9 member A1): S693 up
- YTHDC1 (YTH N6-methyladenosine RNA binding protein C1): S424 up
- DYNC1LI1 (dynein cytoplasmic 1 light intermediate chain 1): S510 up
- SACK1H (scaffolding CK1 anchoring protein H): S411 up
- PLEKHO2 (pleckstrin homology domain containing O2): S390 up
- PNISR (PNN interacting serine and arginine rich protein): S211 up
- EIF4G1 (eukaryotic translation initiation factor 4 gamma 1): S1145 up
- MAP1B (microtubule associated protein 1B): T1949 up
- HNRNPA3 (heterogeneous nuclear ribonucleoprotein A3): S14 up
- GEMIN7 (gem nuclear organelle associated protein 7): T3 up
- EBAG9 (estrogen receptor binding site associated antigen 9): S36 up
- PCYT1B (phosphate cytidylyltransferase 1B, choline): S315 up
- SEPTIN9 (septin 9): S85 up
- MED26 (mediator complex subunit 26): S535 up
- CDCA3 (cell division cycle associated 3): S68 up
- EDC4 (enhancer of mRNA decapping 4): S844 up
- JPT1 (Jupiter microtubule associated homolog 1): S87 up
- EIF4B (eukaryotic translation initiation factor 4B): S422 up
- MDC1 (mediator of DNA damage checkpoint 1): S168 up
- LEMD2 (LEM domain nuclear envelope protein 2): S499 up
- LATS1 (large tumor suppressor kinase 1): S613 up
- ADNP (activity dependent neuroprotector homeobox): S709 up
- BBX (BBX high mobility group box domain containing): S243 up
- ACLY (ATP citrate lyase): S455 up
- CAAP1 (caspase activity and apoptosis inhibitor 1): S312 up
- AFF1 (ALF transcription elongation factor 1): S588 up
- MYO18B (myosin XVIIIB): S2495 up
- GON4L (gon-4 like): S1255 up
- HNRNPU (heterogeneous nuclear ribonucleoprotein U): S4 up
- ZNF592 (zinc finger protein 592): S1089 up
- RBM14 (RNA binding motif protein 14): T206 up
- AFDN (afadin, adherens junction formation factor): S1107 up
- PRRC2B (proline rich coiled-coil 2B): S416 up
- SAFB2 (scaffold attachment factor B2): S444 up
- PLEC (plectin): S21 up; S4382 up
- PPP1R12A (protein phosphatase 1 regulatory subunit 12A): S507 up
- ATG2B (autophagy related 2B): S497 up
- CARS1 (cysteinyl-tRNA synthetase 1): S79 up
- AKIRIN2 (akirin 2): S21 up
- OSBPL10 (oxysterol binding protein like 10): S223 up
- ARHGAP5 (Rho GTPase activating protein 5): S1195 up
- ATXN2L (ataxin 2 like): S339 up
- MTMR4 (myotubularin related protein 4): S629 up
- RBM15 (RNA binding motif protein 15): S674 up; S765 up
- KHDRBS1 (KH RNA binding domain containing, signal transduction associated 1): T33 up
- PRP4K (pre-mRNA processing factor kinase PRP4K): S277 up
- UBAP2 (ubiquitin associated protein 2): S473 up
- RNF20 (ring finger protein 20): S138 up
- TTYH3 (tweety family member 3): S496 up
- SRFBP1 (serum response factor binding protein 1): S203 up
- MEPCE (methylphosphate capping enzyme): S60 up
- DYNC1LI2 (dynein cytoplasmic 1 light intermediate chain 2): S383 up
- FXR2 (FMR1 autosomal homolog 2): T411 up
- XPO4 (exportin 4): S521 up
- WAPL (WAPL cohesin release factor): S77 up
- DHX8 (DEAH-box helicase 8): S460 up
- MRGBP (MRG domain binding protein): S195 up
- HIRIP3 (HIRA interacting protein 3): S530 up
- FOXN3 (forkhead box N3): S448 up
- PPFIBP1 (PPFIB scaffold protein 1): S37 up
- FRMD6 (FERM domain containing 6): S542 up
- TBC1D25 (TBC1 domain family member 25): S506 up
- RSBN1 (round spermatid basic protein 1): S547 up
- SH3GL1 (SH3 domain containing GRB2 like 1, endophilin A2): S288 up
- WAC (WW domain containing adaptor with coiled-coil): S64 up; S511 up
- FDX1 (ferredoxin 1): S63 up
- CAMSAP2 (calmodulin regulated spectrin associated protein family member 2): T1004 up
- NHSL3 (NHS like 3): S929 up
- DIDO1 (death inducer-obliterator 1): S1456 up
- PJA2 (praja ring finger ubiquitin ligase 2): S309 up
- INTS10 (integrator complex subunit 10): S231 up
- CCNL1 (cyclin L1): S374 up
- SLC4A1AP (solute carrier family 4 member 1 adaptor protein): S82 up
- MYEF2 (myelin expression factor 2): S17 up
- NCOR1 (nuclear receptor corepressor 1): S1281 up
- PPIG (peptidylprolyl isomerase G): S687 up
- KLC4 (kinesin light chain 4): S554 up
- NOC2L (NOC2 like nucleolar associated transcriptional repressor): S56 up; S672 up; S673 up
- RASAL2 (RAS protein activator like 2): S864 up
- CEP170 (centrosomal protein 170): S838 up; S971 up
- ZC3H18 (zinc finger CCCH-type containing 18): S868 up
- RBM12B (RNA binding motif protein 12B): S575 up
- TRAF1 (TNF receptor associated factor 1): S66 up
- EHMT2 (euchromatic histone lysine methyltransferase 2): S197 up
- DNTTIP2 (deoxynucleotidyltransferase terminal interacting protein 2): S381 up
- TRIM28 (tripartite motif containing 28): S473 up

Proteins with sites that go down (73):
- ABI1 (abl interactor 1): S225 down
- ACIN1 (apoptotic chromatin condensation inducer 1): S216 down
- AHSG (alpha 2-HS glycoprotein): S138 down
- BIN1 (bridging integrator 1): S296 down
- CBX4 (chromobox 4): S349 down
- CCNK (cyclin K): S324 down
- CCNT2 (cyclin T2): S480 down
- CDYL (chromodomain Y like): S88 down
- CHAMP1 (chromosome alignment maintaining phosphoprotein 1): S476 down
- CHD4 (chromodomain helicase DNA binding protein 4): S1535 down
- CTTN (cortactin): T401 down
- DNMT3A (DNA methyltransferase 3 alpha): S105 down
- DTD1 (D-aminoacyl-tRNA deacylase 1): S197 down
- EEF2 (eukaryotic translation elongation factor 2): S279 down; T57 down
- EIF2A (eukaryotic translation initiation factor 2A): S506 down
- EIF5B (eukaryotic translation initiation factor 5B): S113 down
- FBL (fibrillarin rRNA 2'-O-methyltransferase): S124 down
- FBXO42 (F-box protein 42): S488 down
- FNTA (farnesyltransferase, CAAX box, subunit alpha): S373 down
- GIGYF2 (GRB10 interacting GYF protein 2): S236 down
- HNRNPM (heterogeneous nuclear ribonucleoprotein M): S575 down
- ILF3 (interleukin enhancer binding factor 3): S382 down
- IRS1 (insulin receptor substrate 1): S1101 down
- KPNA6 (karyopherin subunit alpha 6): S6 down
- KRI1 (KRI1 homolog): S136 down
- LARP1 (La ribonucleoprotein 1, translational regulator): S1056 down; S766 down
- LEO1 (LEO1 component of Paf1/RNA polymerase II complex): S630 down
- LMNA (lamin A/C): S22 down
- LMO7 (LIM domain 7): S300 down
- MARCKSL1 (MARCKS like 1): T148 down
- MAZ (MYC associated zinc finger protein): S302 down
- MICAL3 (microtubule associated monooxygenase, calponin and LIM domain containing 3): S1649 down
- MICALL1 (MICAL like 1): S471 down
- MRE11 (MRE11 double strand break repair nuclease): S688 down; S689 down
- MVB12A (multivesicular body subunit 12A): S232 down
- MYH9 (myosin heavy chain 9): S1943 down
- MYOF (myoferlin): S1915 down
- NCAPH2 (non-SMC condensin II complex subunit H2): S284 down
- NECTIN2 (nectin cell adhesion molecule 2): T459 down
- NELFE (negative elongation factor complex member E): S115 down
- NOLC1 (nucleolar and coiled-body phosphoprotein 1): S538 down
- NUFIP2 (nuclear FMR1 interacting protein 2): S652 down
- NUMBL (NUMB like endocytic adaptor protein): S224 down
- NUP160 (nucleoporin 160): S1157 down
- PARD3 (par-3 family cell polarity regulator): Y1080 down
- PARN (poly(A)-specific ribonuclease): S163 down
- PCBP1 (poly(rC) binding protein 1): S189 down
- PDCD5 (programmed cell death 5): S119 down
- PHC3 (polyhomeotic homolog 3): T609 down
- PHLDB1 (pleckstrin homology like domain family B member 1): S419 down
- PHRF1 (PHD and ring finger domains 1): S973 down
- PI4KB (phosphatidylinositol 4-kinase beta): S294 down
- PKP3 (plakophilin 3): S314 down
- PLIN3 (perilipin 3): S241 down
- Q6ZTU2: S310 down
- RAPGEF1 (Rap guanine nucleotide exchange factor 1): S296 down
- RC3H2 (ring finger and CCCH-type domains 2): S808 down
- RNF113A (ring finger protein 113A): S6 down
- SETD2 (SET domain containing 2, histone lysine methyltransferase): S532 down
- SMARCA4 (SWI/SNF related BAF chromatin remodeling complex subunit ATPase 4): S1417 down
- SORT1 (sortilin 1): S825 down
- SPAG9 (sperm associated antigen 9): S183 down
- SRRM1 (serine and arginine repetitive matrix 1): S874 down; S638 down; S653 down
- SRSF11 (serine and arginine rich splicing factor 11): S483 down
- STK10 (serine/threonine kinase 10): T952 down
- TALDO1 (transaldolase 1): S4 down
- TFAP4 (transcription factor AP-4): S124 down
- TJAP1 (tight junction associated protein 1): S531 down
- TOP2B (DNA topoisomerase II beta): S1581 down
- TPR (translocated promoter region, nuclear basket protein): S2155 down
- ZC3H13 (zinc finger CCCH-type containing 13): S1208 down
- ZC3HC1 (zinc finger C3HC-type containing 1): S395 down
- ZFC3H1 (zinc finger C3H1-type containing): S949 down

Proteins with sites that go both ways (7):
- USP24 (ubiquitin specific peptidase 24): S1299 up; S1141 down
- BCLAF1 (BCL2 associated transcription factor 1): S268 up; S496 down
- NPM1 (nucleophosmin 1): S4 up; T199 down; S243 up
- SRRM2 (serine/arginine repetitive matrix 2): S1179 down; S2132 up; S1857 up; S440 up
- AHNAK (AHNAK nucleoprotein): S559 up; S135 down; S115 up
- TNIP1 (TNFAIP3 interacting protein 1): S442 down; S403 up
- RBL1 (RB transcriptional corepressor like 1): T340 down; T369 up
